Organism: Homo sapiens
Source: Harmonizome dataset NIBR DRUG-seq U2OS MoA Box Gene Expression Profiles
Set type: drug perturbation
Association: gene-drug perturbation associations by differential expression of gene following drug perturbation
Measurement: gene expression by RNA-seq

Increased expression (4):
PPDPF, DAD1, BUD31, NT5DC2

Decreased expression (1):
- SCRN2 (secernin 2)

Gene set: CC-06-WH01_0.01uM
Dose=0.01uM (Novartis)
